# Kidney Cancer Pdox Models GSE157802 1

Organism: Homo sapiens
Source: Enrichr library RNAseq Automatic GEO Signatures Human
Set type: genes differentially expressed between conditions of a GEO RNA-seq study

Up-regulated or higher (250):
AC007326.9, AC255093.2, ADAMTS12, ADAMTSL1, ADD2, AFAP1, AK1, AKAP12, AKR1B10, AMIGO1, AMIGO2, ANAPC5, ANKH, ANO5, APOC1, APOL1, ARHGAP28, ARHGEF19, ASAP2, ASPHD2, ATAD2, B3GALT4, B4GALNT1, BACH2, BAIAP2L1,
BCAR3, BCHE, BDNF, BMAL2, BRME1, BTBD6, C1QTNF2, C5orf46, CA3, CACNA2D1, CAPG, CCDC144NL, CCDC88A, CCSAP, CD300A, CD82, CD83, CDH1, CDK5RAP2, CDKN2D, CES4A, CFHR1, CHGA, CHST15, CLIP3,
COL16A1, COL8A2, CORO2B, COTL1, CPE, CPXM2, CRACR2A, CRHR1, CUBN, CXCR4, CYB5R2, CYP26B1, CYP2C8, DAPK2, DGKE, DISP2, DNAJA4, DNM1, DOP1B, DPYSL3, DRC11, DTX1, DUOX1, ECRG4, EDN2,
ELAPOR2, ENTPD2, EPO, FABP7, FADS2, FAM81A, FBXO2, FCMR, FHAD1, FRG1CP, FRMPD1, FUOM, GAREM2, GAS2L2, GDF6, GJA1, GLCE, GNG4, GRIN2B, GSG1L2, GSTM3P1, HABP4, HAUS7, HCK, HPCAL4,
HPS4, IFI27L1, IFI6, IFNWP19, IL11RA, IL17RB, IL27RA, IL4I1, INHA, INKA2, ISG15, ITGA4, KCNA1, KCNIP1, KCNIP3, KCNJ5, KCTD1, KIAA1549L, KRT223P, KYAT1, LAMC2, LAPTM4B, LDLRAD4, LOXL3, LRP8,
LRRC37A, LY6K, LY75, LYPD6, MAD1L1, ME1, MFSD6, MLLT11, MTSS1, MUC20, MYO1B, MYT1, NAGA, NCALD, NDNF, NEFM, NELL1, NFASC, NHSL1, NLRP11, NQO1, NR0B1, NRG4, NRN1, NTF3,
NXN, OLFM1, OLFML2A, OLIG2, ONECUT2, P2RY1, PCOLCE2, PDE3A, PDE6B, PEX5L, PGA5, PHETA2, PHF19, PIPOX, PKP2, PLEKHG4, PLP2, PMEPA1, PPP2R2B, PROX1, PRTFDC1, PSPHP1, PTAFR, PTGDS, PTGES,
PTGIS, PTGS1, PTX3, PWP2, PXDN, PYGL, RAB39A, RADX, RASL10B, RASSF2, RGS20, RGS9, RINL, RNF150, RNF19A, RP11-1070B7.2, RP11-15J10.1, RP11-507K12.1, RP11-513O17.1, S1PR3, SBSPON, SCAI, SERPINA5, SFN, SGIP1,
SH3BP4, SH3RF3, SHISA6, SIGMAR1, SLC20A2, SLC6A17, SLC6A3, SLC7A5, SLC7A6, SLC8A1, SLCO2B1, SMC1B, SORCS2, SPARCL1, SSTR1, ST3GAL6, ST8SIA5, STEAP3, STK32A, STXBP1, SUSD1, SYT13, TBC1D8, TBX5, TCAM1P,
TCF7, TDRD9, TGFBI, THY1, TNC, TNFAIP3, TNFRSF10D, TP53AIP1, TRIM16, TRIM16L, TTLL7, TUB, TYRP1, UBASH3B, UST, VSIG1, VSIR, VWCE, ZDHHC14, ZNF135, ZNF385D, ZNF521, ZNF532, ZNF550, ZNF730

Down-regulated or lower (250):
IGFBP7, GH2, HLA-DRB3, ERP27, NPY6RP, SLC25A18, TRIM8, ALDH1A3, BKGD, SLITRK2, SERPINF1, CYBRD1, ZNF208, MLXIPL, CRP, PPP1R3C, MMP19, C2, NPC1L1, SLC2A2, SLC23A1, SUOX, TMEM273, SLC25A6, NNT,
SOCS3, ADAM8, MCCC1, IRX3, SPAG4, RBPMS, SNPH, SOX13, LRG1, ATXN7L3B, EDIL3, GPR137B, SLC5A1, HLA-DRA, CADM4, CPA4, TTC39A, KDM5C, H3C6, LRIG3, PITX1, GBGT1, PANK1, TSC22D1, PCDHGA10,
F2, CYSLTR2, RP11-111H13.1, PHLDB2, MNX1, PPIF, UGT3A1, TAFA5, SLC29A4, AGXT2, AS3MT, ZNF350, IL20RB, POF1B, H2AC8, SULT1C2, PLEKHA2, ZBED3, OGDHL, SLC6A13, GYG2, SESN3, GUCY1A1, BCL7A, HLA-DPA1,
ALOX5, B3GAT1, AC243734.1, PIK3IP1, VCAN, PLEK, SLC39A5, DDC, PABPC4L, AC008132.14, GGT2P, HLA-DRB1, MGAT3, FGF2, CCDC160, IGDCC4, CDH6, MVK, DDR2, TBL1X, HAVCR1, VHL, IGSF9B, MPZL2, SLFN11,
IRAG2, TSPAN1, EHHADH, ADAM1A, MACC1, RYR2, CXCL16, AKAP17A, SLCO4C1, MYOF, PDCD4, COBL, FBP1, DIMT1, SHISA3, ADH6, GPR143, SMPX, SIPA1L1, MBD6, ZNF354C, LGALS2, SORBS2, CCDC8, PLA1A,
PGBD5, DDX43, ACSM2A, BNC1, GPR160, TMEM167A, TMEM130, RAB11FIP1, UGT2A3, RP11-848G14.5, MACROD2, RERG, CCDC185, SLC7A4, ERO1B, RCBTB1, WASHC2C, IRAK3, GGTLC5P, MRPL23, PDGFA, KNDC1, TNFSF10, PCDHB8, PIK3R1,
QPCT, BIRC7, DACH2, PCDHB13, CARD11, NDN, TRIM23, ARHGEF28, CAND1, RENBP, FGB, EFS, GPNMB, UNC5CL, FGA, CCR1, HCG4P5, AOC1, KRT75, FAM153CP, SIM1, NOX4, EPHA7, OTOGL, RBMS2,
SPX, C4B, WIPF3, PBLD, PCDHGB4, TMEM140, PELO, ASPG, MCCC2, NHS, ACSM2B, RNF145, PADI3, ZNF676, GLRB, FAM153A, BASP1, THPO, HOGA1, CRACD, PADI2, AIF1L, NME5, FGG, ZNF385B,
GGT3P, ZNF826P, TENT2, SMIM15, ARSL, SLC44A5, GNS, TBC1D3E, LINC02881, RAMP1, CYREN, SPESP1, EPHB4, PCCA, SNX18P26, TLR2, HLA-B, CFD, XXBAC-BCX105D18.9, LRRC32, XXBAC-BPG116M5.17, TPP1, LBP, BNIP3, ZNF114,
ACSS3, NKAIN4, B4GALNT3, GSTT1, BORCS7, PLEKHA1, MTHFD2P1, BTG1, KCNJ13, BIVM, OGA, REG1A, PCDHB5, FAR1, TNS2, TSFM, NUPR1, NLRP2, KL, ARHGAP6, CSF2RA, SRGN, DAB2, SUSD4, FAT3

Study: GSE157802
